# Capicua Predisposes Lymphoblastic Lymphoma GSE103471 1

Organism: Mus musculus
Source: Enrichr library RNAseq Automatic GEO Signatures Mouse
Set type: genes differentially expressed between conditions of a GEO RNA-seq study

Up-regulated or higher (250):
5730409E04Rik, Abcg3, Adamts12, Adap2, Adgre1, Adgre5, Afp, Ahnak, AI607873, Ak1, Ak4, Alox5, Anp32a, Anp32e, Anpep, Arf5, Arhgap28, Arhgap5, Arhgef17, Atf1, Atp5mj, Atp8b5, AW822252, Bgn, Brk1,
Camk2n1, Catspere2, Cavin3, Ccdc107, Ccl2, Ccnd1, Ccnd2, Cd200r3, Cd247, Cd24a, Cd55, Cd59a, Cd74, Cdkn1c, Cdkn2c, Cenpf, Cep112, Cep19, Cfap20dc, Chn1, Cimip2a, Cirbp, Cldn12, Clec10a, Clec9a,
Cma1, Cobl, Comt, Coro1b, Cox4i2, Cpa3, Creb3l1, Ctnnal1, Cwf19l2, Cxcl12, Cyp11a1, Cyren, Dcun1d5, Dek, Dgki, Dnajc16, Dusp4, Ecscr, Ednra, Etv1, Etv4, Etv5, Evi2, Fam98b, Fcer1a,
Fgf1, Fgfbp3, Fmn2, Fnbp1l, Frs3, Fscn1, Fth1, Fzd7, G530012D18Rik, Gabre, Gcsam, Gfra2, Gm10076, Gm12070, Gm12397, Gm14295, Gm14399, Gm15484, Gm29013, Gm29216, Gm2976, Gm42672, Gng11, Gpat3, Gpr141b,
Gpr85, Gsta4, Gzmb, H2-Aa, H2-Ab1, H2-Eb1, H3f3b, Hdc, Hemgn, Hmga2, Hmgb3, Hmgn1, Hmgn5, Hnmt, Hnrnpa3, Hs2st1, Hs6st2, Hsd17b12, Hspa4l, Hspb8, Id2, Ifi205, Ifi30, Igf1, Ighv1-59,
Ighv5-16, Igkv1-88, Igkv4-53, Igll1, Il1rl1, Irs2, Jaml, Kcne3, Kctd2, Kin, Ldhb, Lrp8, Maff, Marcks, Mas1, Mcpt4, Med9, Megf9, Metrnl, Mgst1, Micos13, Mpl, Mpp2, Mrgprb1, Mrgprb2,
Mrgprx2, Ms4a2, Msantd4, mt-Atp8, mt-Co2, mt-Nd1, mt-Nd2, mt-Nd4l, mt-Nd5, mt-Nd6, Psap, Naaa, Ncapg, Nckap1, Ndrg2, Ndufa1, Ndufs3, Nhej1, Nipal2, Nphs2, Nrk, Nusap1, Obsl1, Or10l1-ps1, Pafah1b3,
Pakap, Parpbp, Pex11a, Phf3, Phldb2, Pik3r6, Pithd1, Pkhd1l1, Plaat3, Plbd1, Pnn, Rpa2, Polr2e, Ppif, Prelp, Procr, Prxl2a, Ptpn9, Pmp22, Rarres2, Rbm17, Rbp1, Rhbdf1, Rnf113a1, Rnf128,
Rnf7, Rora, RP23-325D10.3, Rps6ka6, Rrm2b, Rrs1, Sapcd2, Sart3, Cd36, Scrn1, Sh3bgrl, Slamf7, Slc45a3, Slc49a3, Slc6a4, Smc4, Smc5, Spag7, Spcs1, Spred1, Spred2, Spry4, Srsf9, St3gal6, Stbd1,
Sytl2, Sytl3, Tacc3, Tfap2c, Tgfbr3, Timm8a1, Tlr11, Tmem38b, Tnfrsf19, Tnip3, Tph1, Tpsb2, Tpsg1, Trappc1, Tubb2a, Ube2d2a, Ubxn1, Use1, Vasp, Vkorc1, Vmn1r-ps145, Zbtb38, Zfp449, Zfp81, Zfp956

Down-regulated or lower (250):
Adgrg3, Alg8, Alpk1, Aopep, Arhgef3, Ark2n, Atf6, Atp10a, Atp13a2, Atp1a3, Atp6-ps, Atp8b2, Atp8b4, Atxn1l, B4galnt1, BC035044, Bcam, Bin1, Bltp2, Brat1, Btnl9, C920009B18Rik, Calhm2, Camk2a, Ccdc30,
Ccl3, Cd244a, Cd34, Cd48, Cd53, Cd93, Cdk6, Cflar, Cherp, Cic, Clec2i, Clnk, Cnrip1, Cntn1, Cops8, Coro7, Cp, Crtc1, Csrnp2, Ctr9, Cxcl10, Cysltr2, Deptor, Dglucy, Dock9,
Drc7, Ect2, Emb, Erap1, Esrp2, Erf, Fam169b, Fam53c, Farsa, Fasn, Fcrl1, Fhl4, Fkrp, Fndc3a, Fndc8, Gab2, Gcn1, Ggn, Gls2, Gm11511, Gm12024, Gm13288, Gm13489, Gm14277, Gm15154,
Gm15470, Gm16546, Gm17212, Gm17709, Gm17828, GM21958, Gm21985, Gm26925, Gm27046, Gm29778, Gm4017, Gm42883, Gm45140, Gm5111, Gm5431, Gm5687, Gm6142, Gm7645, Gm7694, Gm7805, Gm8116, Gm8809, Gm8891, Gpr155, Gpr87,
Gtf2e1, Gvin3, H2-Ob, Hcar2, Helz2, Hip1, Hivep2, Hps5, Hpse, Ifi47, Ighv1-12, Ighv1-23, Ighv1-74, Ighv1-80, Ighv5-9, Ighv8-5, Igkv6-13, Igkv6-20, Iglv1, Iglv3, Il17rb, Il18rap, Il1r1, Il4ra, Il6ra,
Il6st, Inpp5b, Ipo13, Iqce, Irag1, Itga9, Itgal, Izumo1, Katnb1, Klk8, L3mbtl3, Lrrc47, Lrrc59, Fez1, Masp2, Mavs, Mcmbp, Med24, Micall1, Milr1, Mms19, NAT6, Ncor2, Ndor1, Nfkb1,
Nfs1, Nlrp1a, Nlrp3, Myc, Nos1ap, Notch1, Nup188, Nutm1, Nxpe1-ps, Or10v1, Otos, Palm, Parp14, Parp8, Pcgf2, Pcnx3, Pex14, Pik3ip1, Plekhb2, Plxnb2, Ppil2, Prkd2, Prmt2ip, Prrt1b, Ptbp1,
Ptges3-ps, Ptpn7, Ptprf, Pym1, Qsox2, Rad51b, Rhbdd2, Rnf114, Rnf225, RP23-92D22.3, Rpl10-ps3, Rtn4ip1, Runx3, Satb1, Scg3, Sec61a2, Sell, Selp, Sema4d, Serpinf1, Setd1a, Sf3a2, Sh2d5, Shank3, Shmt2,
Sirt3, Slc18a1, Slc1a5, Slc37a1, Slc41a1, Slc43a2, Slc68a1, Slc9a9, Slco3a1, Smad2, Sms-ps, Speer1g, Speer1k, Srrm1, Sspo, St6galnac2, Stat4, Stox2, Stx3, Tapt1, Tbc1d2b, Tepsin, Tespa1, Tgfb1, Tgif1,
Tjp1, Tlr7, Tpcn1, Trim14, Trmt1, Trps1, Tspan2, Ttll4, Tubb6, Ubfd1, Usp10, Usp28, Usp36, Utp4, Vldlr, Wdr7, Wdr83, Wfdc17, Wiz, Zbtb39, Zbtb43, Zfp317, Zfp652, Zfp865, Zfp955a

Study: GSE103471
